# CPC006 HA1E 24H-BRD-K94325918-10.0

Organism: Homo sapiens
Source: Enrichr library LINCS L1000 Chem Pert
Set type: genes differentially expressed after treatment with a drug or compound
Resource: https://clue.io/

Up-regulated or higher (146):
- ACTG1 (actin gamma 1)
- ACTL7A (actin like 7A)
- ADAM23 (ADAM metallopeptidase domain 23)
- ADCYAP1 (adenylate cyclase activating polypeptide 1)
- ADD1 (adducin 1)
- ALDH3B2 (aldehyde dehydrogenase 3 family member B2)
- ALDOB (aldolase, fructose-bisphosphate B)
- ALX3 (ALX homeobox 3)
- AMACR (alpha-methylacyl-CoA racemase)
- ANKRD17 (ankyrin repeat domain 17)
- ANP32A (acidic nuclear phosphoprotein 32 family member A)
- AP2S1 (adaptor related protein complex 2 subunit sigma 1)
- APAF1 (apoptotic peptidase activating factor 1)
- APEH (acylaminoacyl-peptide hydrolase)
- APOB (apolipoprotein B)
- APOE (apolipoprotein E)
- AQP1 (aquaporin 1 (Colton blood group))
- ARCN1 (archain 1 coat protein complex I subunit delta)
- ARHGAP25 (Rho GTPase activating protein 25)
- ARHGAP28 (Rho GTPase activating protein 28)
- ARHGEF3 (Rho guanine nucleotide exchange factor 3)
- ASB4 (ankyrin repeat and SOCS box containing 4)
- ASPN (asporin)
- ASRGL1 (asparaginase and isoaspartyl peptidase 1)
- ATP2B1 (ATPase plasma membrane Ca2+ transporting 1)
- ATP2B2 (ATPase plasma membrane Ca2+ transporting 2)
- ATP2B4 (ATPase plasma membrane Ca2+ transporting 4)
- ATP5PO (ATP synthase peripheral stalk subunit OSCP)
- ATPAF2 (ATP synthase mitochondrial F1 complex assembly factor 2)
- AURKB (aurora kinase B)
- BCAN (brevican)
- BCR (BCR activator of RhoGEF and GTPase)
- BHLHE40 (basic helix-loop-helix family member e40)
- BMP7 (bone morphogenetic protein 7)
- BNIP3L (BCL2 interacting protein 3 like)
- CA4 (carbonic anhydrase 4)
- CABP5 (calcium binding protein 5)
- CAT (catalase)
- CBFB (core-binding factor subunit beta)
- CBX3 (chromobox 3)
- CCDC106 (coiled-coil domain containing 106)
- CCHCR1 (coiled-coil alpha-helical rod protein 1)
- CCL25 (C-C motif chemokine ligand 25)
- CCN2 (cellular communication network factor 2)
- CCR9 (C-C motif chemokine receptor 9)
- CDC45 (cell division cycle 45)
- CDH3 (cadherin 3)
- CDHR1 (cadherin related family member 1)
- CDK11A (cyclin dependent kinase 11A)
- CEP131 (centrosomal protein 131)
- CEP76 (centrosomal protein 76)
- CEP83 (centrosomal protein 83)
- CERS4 (ceramide synthase 4)
- CFH (complement factor H)
- CGGBP1 (CGG triplet repeat binding protein 1)
- CNTNAP2 (contactin associated protein 2)
- COG2 (component of oligomeric golgi complex 2)
- COL1A1 (collagen type I alpha 1 chain)
- COL8A2 (collagen type VIII alpha 2 chain)
- CRKL (CRK like proto-oncogene, adaptor protein)
- CRLF2 (cytokine receptor like factor 2)
- CSN3 (casein kappa)
- CT62 (cancer/testis associated 62)
- CTF1 (cardiotrophin 1)
- CTSB (cathepsin B)
- CXCL6 (C-X-C motif chemokine ligand 6)
- DCAF10 (DDB1 and CUL4 associated factor 10)
- DDIT4 (DNA damage inducible transcript 4)
- DNAH9 (dynein axonemal heavy chain 9)
- DPM2 (dolichyl-phosphate mannosyltransferase subunit 2, regulatory)
- DTNB (dystrobrevin beta)
- E2F2 (E2F transcription factor 2)
- EED (embryonic ectoderm development)
- EIF6 (eukaryotic translation initiation factor 6)
- EPAS1 (endothelial PAS domain protein 1)
- EPOR (erythropoietin receptor)
- ERLIN1 (ER lipid raft associated 1)
- EVL (Enah/Vasp-like)
- EZH2 (enhancer of zeste 2 polycomb repressive complex 2 subunit)
- FBXL6 (F-box and leucine rich repeat protein 6)
- FBXO9 (F-box protein 9)
- FERRY3 (FERRY endosomal RAB5 effector complex subunit 3)
- FLAD1 (flavin adenine dinucleotide synthetase 1)
- FNDC11 (fibronectin type III domain containing 11)
- FOXC2 (forkhead box C2)
- FOXRED2 (FAD dependent oxidoreductase domain containing 2)
- FUS (FUS DNA/RNA binding protein)
- GALNT1 (polypeptide N-acetylgalactosaminyltransferase 1)
- GATA1 (GATA binding protein 1)
- GFRA3 (GDNF family receptor alpha 3)
- GMPPA (GDP-mannose pyrophosphorylase A)
- GNAT1 (G protein subunit alpha transducin 1)
- GNAT3 (G protein subunit alpha transducin 3)
- GOSR1 (golgi SNAP receptor complex member 1)
- GRID2 (glutamate ionotropic receptor delta type subunit 2)
- GTF3C2 (general transcription factor IIIC subunit 2)
- GYS1 (glycogen synthase 1)
- HCFC2 (host cell factor C2)
- HDAC6 (histone deacetylase 6)
- HDGFL3 (HDGF like 3)
- HECW1 (HECT, C2 and WW domain containing E3 ubiquitin protein ligase 1)
- HEG1 (heart development protein with EGF like domains 1)
- HEMK1 (HemK methyltransferase 1, mitochondrial release factors N(5)-glutamine)
- HERPUD1 (homocysteine inducible ER protein with ubiquitin like domain 1)
- HFE (homeostatic iron regulator)
- HGD (homogentisate 1,2-dioxygenase)
- HINT1 (histidine triad nucleotide binding protein 1)
- HLF (HLF transcription factor, PAR bZIP family member)
- HNF4G (hepatocyte nuclear factor 4 gamma)
- HSD17B11 (hydroxysteroid 17-beta dehydrogenase 11)
- IKBKE (inhibitor of nuclear factor kappa B kinase subunit epsilon)
- INO80B (INO80 complex subunit B)
- JPT2 (Jupiter microtubule associated homolog 2)
- KAT6A (lysine acetyltransferase 6A)
- KIF5C (kinesin family member 5C)
- LINC00588 (long independently transcribed non-coding RNA 588)
- LIPA (lipase A, lysosomal acid type)
- MVB12B (multivesicular body subunit 12B)
- NFATC3 (nuclear factor of activated T cells 3)
- NIPSNAP1 (nipsnap homolog 1)
- NOSIP (nitric oxide synthase interacting protein)
- NTRK2 (neurotrophic receptor tyrosine kinase 2)
- OGT (O-linked N-acetylglucosamine (GlcNAc) transferase)
- OSBPL7 (oxysterol binding protein like 7)
- OTULINL (OTU deubiquitinase with linear linkage specificity like)
- OXSR1 (oxidative stress responsive kinase 1)
- P4HA2 (prolyl 4-hydroxylase subunit alpha 2)
- PKP3 (plakophilin 3)
- POLD4 (DNA polymerase delta 4, accessory subunit)
- PPARG (peroxisome proliferator activated receptor gamma)
- PRAF2 (PRA1 domain family member 2)
- RAB3GAP1 (RAB3 GTPase activating protein catalytic subunit 1)
- RAD51C (RAD51 paralog C)
- RBM15B (RNA binding motif protein 15B)
- STAT1 (signal transducer and activator of transcription 1)
- SYK (spleen associated tyrosine kinase)
- SYNGR3 (synaptogyrin 3)
- TIMP2 (TIMP metallopeptidase inhibitor 2)
- TMX1 (thioredoxin related transmembrane protein 1)
- TRIM13 (tripartite motif containing 13)
- TSEN2 (tRNA splicing endonuclease subunit 2)
- UBE2C (ubiquitin conjugating enzyme E2 C)
- USP1 (ubiquitin specific peptidase 1)
- WASHC3 (WASH complex subunit 3)
- ZNF821 (zinc finger protein 821)
- ZNF83 (zinc finger protein 83)

Down-regulated or lower (244):
CALY, CD40, KIAA0509, CMAHP, PSMG1, ANAPC5, RETREG2, CDK2AP1, CALM1, CDS2, CHRNA4, KLHL20, CR2, SPAG7, CTDP1, PPWD1, CCNC, GRN, NR4A3, DOK4, EIF5A, CCL18, IGFBP1, BTF3, RADX,
ADAM17, C19orf53, NOX1, OXCT1, CA12, GABPB1, GUF1, PPP1R14B, PTN, XBP1, EMC8, PLA2G15, TJP1, AKTIP, IER3IP1, COX5A, CHCHD7, GTF2E2, SNX6, CTDSP1, DBNDD1, EFHD1, AGRN, H4C4, ATP5MJ,
PPIG, GM2A, NUP133, GATD3, HOXC5, PDLIM1, CXXC1, DUSP4, IDH3G, IGHM, KNG1, CHST5, PXN, GET1, AMOT, POP4, NIBAN1, CASQ2, KRT31, ELK1, DNPH1, DCK, BCLAF1, ANKRD49, OSER1,
COL6A1, ATP6V0E1, CALCRL, ZNHIT2, NPHP4, PPAN, MIA2, CNTFR, AKT1, TMEM230, SLC5A6, B9D2, NR2E3, DNAJC9, AKAP13, ARHGAP11A, ARHGAP33, ABHD5, ABCF2, POU3F2, NAV2, FLJ20712, CLTA, CALR, ALDH3B1,
IFT122, GMNN, DDX3X, ADARB1, DUSP26, IFI44L, IL17RC, EPAS1, DNAJC22, ERBIN, TCP11L1, CTSS, PCDHA10, TMED10, JMJD7, ITGB5, L1CAM, CD28, PRCP, GFOD1, TEFM, FLT4, ARHGAP32, PDE4DIP, KIAA0753,
CYP4B1, FLJ11292, PUF60, XK, ENPP1, CDKN2D, EIF3M, HSPB6, INTS9, BIRC2, IKZF4, FNDC3B, CD55, REEP4, ARHGAP28, LAMB4, DNAJB1, CFP, IVD, RREB1, CCDC92, ERAL1, ELOC, MAPKAPK5-AS1, CNOT8,
CNOT3, ACAA2, AP3D1, CSGALNACT2, TP53BP1, ZNF10, HLA-DRA, STIMATE, ZNF132, HNRNPL, VCL, NOS2, ULK2, DNAH6, MICOS10P1, CDKN1A, FLJ42627, IBTK, EID1, PDGFRA, HAX1, EMC9, BTG2, IGFALS, BBIP1,
TRIM2, BUB1, IGF2R, GPR37, HBB, COLEC11, ACAT2, BRD3OS, COCH, COPZ1, ZNHIT6, CYP2E1, CLTCL1, H2BC8, PPFIBP2, C14orf93, IDI1, CD36, DRD1, HLA-G, CDC14B, PSMC4, SUGCT, KRT18, COPE,
TEAD3, CPNE6, MAPKAPK2, CD7, CD24, CFLAR, ADAM18, ANGEL2, EEF1D, APMAP, ABCE1, PHC1, NKAPD1, DCAF11, CLEC7A, NPEPL1, NOTCH2, C11orf71, DAAM2, CDKL3, EIF4G2, NOTCH1, CALM3, PVR, CD27,
GID8, ABCC3, KIR3DL1, ASF1A, IFRD1, COLGALT2, CYP1A1, RECK, SSBP2, CFAP298, NPR2, AHDC1, RPA1, PTPN21, EPS8L2, COPZ2, CCDC59, ST6GALNAC2, PPIA
